Gene set: ADSS2
Species: Homo sapiens
Database: Harmonizome dataset CM4AI KOLF21J CRISPRi Gene Perturbation Atlas
Description: adenylosuccinate synthase 2 (NCBI Entrez Gene Database, 159)
Set type: gene perturbation
Association: gene-gene perturbation associations by differential expression of gene A following perturbation of gene B
Measurement: gene expression by RNA-seq

Increased expression (230):
PTPRC, SERPINA11, CYP2E1, ZEB2, PDIA2, UGT1A8, SLC35G5, RIMBP2, PEAR1, NRAP, FOXR1, KNG1, SCG2, CDH5, KLHL33, RGS9BP, TAS2R5, PDILT, PLVAP, LRRD1, PARP3, DNAJC5B, NR1H4, SLC6A1, MBD3L3,
SULT1A4, NPIPA7, HBM, CLEC14A, ASGR2, THSD1, SP6, CSNK2A3, ACY3, PNLDC1, DDX53, LATS1, CLEC5A, UBA7, SIGLEC5, TAL2, REN, UNC45B, ANKRD34A, OTUD6A, BIRC3, THRSP, CYP4F12, NCKAP1L, LEP,
ZC3H11C, CCDC198, TMEM275, HTD2, CCN3, EIF2S3B, MT3, GBP6, ROPN1L, ROPN1B, GPR33, TBXT, CALHM5, CFAP97D1, SPMAP2, EPCIP, DPEP2NB, ADAMTSL4-AS2, GNG5B, GLYATL1B, IHO1, CCDC197, H2BW2, GARIN6, ALX4,
FAM90A12, CCK, TLR7, TMEM235, GOLGA6L2, OR8D4, C3orf80, DAO, OR6C4, CCNG1, WNT11, PRR4, CCR4, CLDN22, RSPH4A, TMEM40, OR52E5, SELL, OSTN, LRRN4CL, GPR132, BARX2, NR0B1, PSMC3IP, TRIM63,
LIMS3, EFCAB9, ADGRA1, GRK5, VNN2, SPATA31E1, NMT2, KLHL41, GOLGA6B, GOLGA6D, LAIR1, RAD51AP2, KLF1, TBC1D28, TRIM29, DHRS7C, PDCD1, ZMYND15, SERPIND1, DYTN, ARHGAP20, GRIN1, OR56A4, HAVCR1, C11orf16,
IDI2, EFCC1, NKX6-2, MYADML2, SPATA19, PLA2G2C, LAMB3, PPP1R27, FKBP1C, SIDT1, SLCO2B1, ASTL, CD52, MAB21L3, DRD4, BAHCC1, MUC17, TAT, RRH, ANKRD20A1, EGR2, KLK3, CFB, NUTM2F, NUTM2D,
ANGPTL3, TMPRSS15, GHRH, ZC3H11B, TGM4, SLX1A, NEUROD2, TNFSF15, POPDC2, NKPD1, CEACAM21, SDSL, IL37, PPP1R3A, DBH, ALLC, SGCA, PATE1, RNF224, FGF6, CLCA2, CLCA4, CD180, PFKFB1, SOST,
RBP4, TTC12, SH3GL3, EFCAB12, AMH, ARHGDIG, ZYG11A, CLTA, PLRG1, SDHAF4, RNASEH2A, PRTFDC1, VAMP3, PHGDH, ACER3, DEDD2, LRRC37B, TMX3, FOXD1, SUCLG1, CSTL1, TEX46, CTPS2, GRIN3A, REL,
NUDT22, ZNF624, DENND1A, ZNF667, PRDX2, SLC25A30, WDR6, NEB, ATAD3C, TCEAL4, EFCAB11, CEBPG, GDAP1L1, MYBL1, ZNF487, VDAC1, CHRNB1, CYSTM1, NFKB1, HMCN2, KTN1, PHC1, SAYSD1, NCBP2, ADCY5,
RAB4A, AP2M1, PYGO1, CIT, DCLK3

Decreased expression (118):
- ECM1 (extracellular matrix protein 1)
- TUBB2B (tubulin beta 2B class IIb)
- SPAG4 (sperm associated antigen 4)
- EBF3 (EBF transcription factor 3)
- TUBE1 (tubulin epsilon 1)
- SMOC1 (SPARC related modular calcium binding 1)
- NUDT19 (nudix hydrolase 19)
- ACADS (acyl-CoA dehydrogenase short chain)
- DNAI7 (dynein axonemal intermediate chain 7)
- KIDINS220 (kinase D interacting substrate 220)
- ZNF107 (zinc finger protein 107)
- SPATA18 (spermatogenesis associated 18)
- RSL24D1 (ribosomal L24 domain containing 1)
- MYO3A (myosin IIIA)
- SPINK4 (serine peptidase inhibitor Kazal type 4)
- ADIRF (adipogenesis regulatory factor)
- EPO (erythropoietin)
- PRDM16 (PR/SET domain 16)
- SCIN (scinderin)
- GRXCR2 (glutaredoxin and cysteine rich domain containing 2)
- CACNA2D4 (calcium voltage-gated channel auxiliary subunit alpha2delta 4)
- KCNH4 (potassium voltage-gated channel subfamily H member 4)
- TBX22 (T-box transcription factor 22)
- ITIH4 (inter-alpha-trypsin inhibitor heavy chain 4)
- WRNIP1 (WRN helicase interacting protein 1)
- ACADL (acyl-CoA dehydrogenase long chain)
- FOLR1 (folate receptor alpha)
- ITIH2 (inter-alpha-trypsin inhibitor heavy chain 2)
- LDHD (lactate dehydrogenase D)
- GPRC5A (G protein-coupled receptor class C group 5 member A)
- CA7 (carbonic anhydrase 7)
- KLRK1 (killer cell lectin like receptor K1)
- MATCAP2 (microtubule associated tyrosine carboxypeptidase 2)
- CARD9 (caspase recruitment domain family member 9)
- PCDHA7 (protocadherin alpha 7)
- CD53 (CD53 molecule)
- C8orf89 (chromosome 8 open reading frame 89)
- CCER2 (coiled-coil glutamate rich protein 2)
- GATA4 (GATA binding protein 4)
- YY1AP1 (YY1 associated protein 1)
- CTXN2 (cortexin 2)
- ABLIM3 (actin binding LIM protein family member 3)
- DNAAF8 (dynein axonemal assembly factor 8)
- CTXND1 (cortexin domain containing 1)
- TMEM255A (transmembrane protein 255A)
- LY6K (lymphocyte antigen 6 family member K)
- LRRC36 (leucine rich repeat containing 36)
- GCSAM (germinal center associated signaling and motility)
- ABO (ABO, alpha 1-3-N-acetylgalactosaminyltransferase and alpha 1-3-galactosyltransferase)
- ACOX2 (acyl-CoA oxidase 2)
- GP1BB (glycoprotein Ib platelet subunit beta)
- AFDN (afadin, adherens junction formation factor)
- VEGFA (vascular endothelial growth factor A)
- NUTM1 (NUT midline carcinoma family member 1)
- SYNPO (synaptopodin)
- DYNLRB1 (dynein light chain roadblock-type 1)
- ZNF771 (zinc finger protein 771)
- DISP2 (dispatched RND transporter family member 2)
- CHL1 (cell adhesion molecule L1 like)
- INPP5D (inositol polyphosphate-5-phosphatase D)
- INVS (inversin)
- HMGB3 (high mobility group box 3)
- ADSS2 (adenylosuccinate synthase 2)
- CHGB (chromogranin B)
- NDUFS8 (NADH:ubiquinone oxidoreductase core subunit S8)
- UTP11 (UTP11 small subunit processome component)
- ACTG2 (actin gamma 2, smooth muscle)
- RGPD6 (RANBP2 like and GRIP domain containing 6)
- RPRD2 (regulation of nuclear pre-mRNA domain containing 2)
- HELZ (helicase with zinc finger)
- TSPEAR (thrombospondin type laminin G domain and EAR repeats)
- NAPG (NSF attachment protein gamma)
- WSCD1 (WSC domain sialate O sulfotransferase 1)
- CDC14A (cell division cycle 14A)
- RPS19BP1 (ribosomal protein S19 binding protein 1)
- ACE (angiotensin I converting enzyme)
- S1PR1 (sphingosine-1-phosphate receptor 1)
- NRG2 (neuregulin 2)
- PADI2 (peptidyl arginine deiminase 2)
- RCSD1 (RCSD domain containing 1)
- TM2D2 (TM2 domain containing 2)
- CNOT12 (CCR4-NOT transcription complex subunit 12)
- CRYZL1 (crystallin zeta like 1)
- UBA3 (ubiquitin like modifier activating enzyme 3)
- RBBP4 (RB binding protein 4, chromatin remodeling factor)
- ITGAV (integrin subunit alpha V)
- KCP (kielin cysteine rich BMP regulator)
- KCNK12 (potassium two pore domain channel subfamily K member 12)
- PRNP (prion protein (Kanno blood group))
- ANGPTL2 (angiopoietin like 2)
- EXOC7 (exocyst complex component 7)
- NAPA (NSF attachment protein alpha)
- LMBR1 (limb development membrane protein 1)
- DNMBP (dynamin binding protein)
- BAZ2A (bromodomain adjacent to zinc finger domain 2A)
- TRIM72 (tripartite motif containing 72)
- ADH4 (alcohol dehydrogenase 4 (class II), pi polypeptide)
- ZNF800 (zinc finger protein 800)
- CMC4 (C-X9-C motif containing 4)
- PM20D1 (peptidase M20 domain containing 1)
- TRDN (triadin)
- JMJD4 (jumonji domain containing 4)
- C11orf68 (chromosome 11 open reading frame 68)
- HSF5 (heat shock transcription factor 5)
- IGSF6 (immunoglobulin superfamily member 6)
- NEXN (nexilin F-actin binding protein)
- CRB2 (crumbs cell polarity complex component 2)
- DORIP1 (dopamine receptor interacting protein 1)
- NAB1 (NGFI-A binding protein 1)
- POT1 (protection of telomeres 1)
- MUC4 (mucin 4, cell surface associated)
- HCCS (holocytochrome c synthase)
- BOC (BOC cell adhesion associated, oncogene regulated)
- HLA-DMA (major histocompatibility complex, class II, DM alpha)
- CNTN2 (contactin 2)
- PLPPR2 (phospholipid phosphatase related 2)
- PRP4K (pre-mRNA processing factor kinase PRP4K)
- METTL21A (methyltransferase 21A, HSPA lysine)
